Organism: Homo sapiens
Source: BioGRID ORCS
Library: GECKO v2 (CRISPRn, knockout, Cas9)
Format: Pool, negative selection
Genes scored: 19062
Analysis: MaGeCK
Study: Liang J (2020), PMID 31551363

Hits (58):
- PLN (phospholamban): MaGeCK Score -1.38
- RRM2 (ribonucleotide reductase regulatory subunit M2): MaGeCK Score -1.06
- STX18 (syntaxin 18): MaGeCK Score -1
- PKMYT1 (protein kinase, membrane associated tyrosine/threonine 1): MaGeCK Score -0.906
- SMC1A (structural maintenance of chromosomes 1A): MaGeCK Score -0.889
- CDCA8 (cell division cycle associated 8): MaGeCK Score -0.888
- WDR33 (WD repeat domain 33): MaGeCK Score -0.88
- WEE1 (WEE1 G2 checkpoint kinase): MaGeCK Score -0.855
- EIF2S3 (eukaryotic translation initiation factor 2 subunit gamma): MaGeCK Score -0.821
- IARS2 (isoleucyl-tRNA synthetase 2, mitochondrial): MaGeCK Score -0.786
- HSPA9 (heat shock protein family A (Hsp70) member 9): MaGeCK Score -0.764
- EIF3B (eukaryotic translation initiation factor 3 subunit B): MaGeCK Score -0.748
- RABGGTA (Rab geranylgeranyltransferase subunit alpha): MaGeCK Score -0.74
- POMK (protein O-mannose kinase): MaGeCK Score -0.734
- VCP (valosin containing protein): MaGeCK Score -0.719
- TUBA1B (tubulin alpha 1b): MaGeCK Score -0.707
- CABIN1 (calcineurin binding protein 1): MaGeCK Score -0.703
- ASF1A (anti-silencing function 1A histone chaperone): MaGeCK Score -0.701
- RNMT (RNA guanine-7 methyltransferase): MaGeCK Score -0.7
- MCM4 (minichromosome maintenance complex component 4): MaGeCK Score -0.698
- NUDCD3 (NudC domain containing 3): MaGeCK Score -0.698
- SKA3 (spindle and kinetochore associated complex subunit 3): MaGeCK Score -0.693
- ATP6V1B2 (ATPase H+ transporting V1 subunit B2): MaGeCK Score -0.682
- RPL7A (ribosomal protein L7a): MaGeCK Score -0.675
- RBM39 (RNA binding motif protein 39): MaGeCK Score -0.667
- TIPIN (TIMELESS interacting protein): MaGeCK Score -0.663
- PSMA2 (proteasome 20S subunit alpha 2): MaGeCK Score -0.661
- CSTF1 (cleavage stimulation factor subunit 1): MaGeCK Score -0.656
- DYNLRB1 (dynein light chain roadblock-type 1): MaGeCK Score -0.654
- TRA2B (transformer 2 beta homolog): MaGeCK Score -0.65
- HAT1 (histone acetyltransferase 1): MaGeCK Score -0.65
- TOPBP1 (DNA topoisomerase II binding protein 1): MaGeCK Score -0.644
- DDX46 (DEAD-box helicase 46): MaGeCK Score -0.641
- RBM27 (RNA binding motif protein 27): MaGeCK Score -0.633
- CENPN (centromere protein N): MaGeCK Score -0.632
- PSMG4 (proteasome assembly chaperone 4): MaGeCK Score -0.624
- DBR1 (debranching RNA lariats 1): MaGeCK Score -0.62
- XKRX (XK related X-linked): MaGeCK Score -0.619
- SMC5 (structural maintenance of chromosomes 5): MaGeCK Score -0.606
- ESS2 (ess-2 spliceosome associated protein): MaGeCK Score -0.598
- SMC6 (structural maintenance of chromosomes 6): MaGeCK Score -0.597
- BTF3L4 (basic transcription factor 3 like 4): MaGeCK Score -0.593
- SMN1 (survival of motor neuron 1, telomeric): MaGeCK Score -0.592
- SMARCD1 (SWI/SNF related BAF chromatin remodeling complex subunit D1): MaGeCK Score -0.589
- C6orf15 (chromosome 6 open reading frame 15): MaGeCK Score -0.587
- TRAPPC4 (trafficking protein particle complex subunit 4): MaGeCK Score -0.586
- IL1R2 (interleukin 1 receptor type 2): MaGeCK Score -0.583
- PDZD7 (PDZ domain containing 7): MaGeCK Score -0.583
- UBE2J1 (ubiquitin conjugating enzyme E2 J1): MaGeCK Score -0.579
- RTRAF (RNA transcription, translation and transport factor): MaGeCK Score -0.578
- CDK12 (cyclin dependent kinase 12): MaGeCK Score -0.576
- TUBB (tubulin beta class I): MaGeCK Score -0.575
- RGPD6 (RANBP2 like and GRIP domain containing 6): MaGeCK Score -0.575
- COASY (Coenzyme A synthase): MaGeCK Score -0.573
- FNTB (farnesyltransferase, CAAX box, subunit beta): MaGeCK Score -0.569
- TUBGCP6 (tubulin gamma complex component 6): MaGeCK Score -0.568
- ZAP70 (zeta chain of T cell receptor associated protein kinase 70): MaGeCK Score -0.567
- CSTF3 (cleavage stimulation factor subunit 3): MaGeCK Score -0.566

Screen: ATRX KO synthetic lethal genes in PLC/PRF/5, Mutation: ATRX (ETG546) KO
Genes determined to be lethal in a WT background have been removed from the hits in order to isolate genes that are synthetic lethal with ATRX
Cells: PLC/PRF/5 (Hepatoma Cell Line)
Setup: Timecourse, 14 Doublings, Mutation: ATRX (ETG546) KO
Phenotype: cell proliferation
